BRD-K76420749
Homo sapiens, Harmonizome dataset LINCS L1000 CMAP Chemical Perturbation Consensus Signatures

Set type: small molecule perturbation
Association: gene-small molecule associations by differential expression of gene following small molecule perturbation
Measurement: gene expression by L1000 assay

Increased expression (243):
RLBP1, GPC5, HPCAL1, ARSF, BZW2, GNMT, P2RY4, TNFRSF11A, PXMP4, KCNK7, MCAT, LORICRIN, PRSS3, LTB4R, FKBP5, CHRNA6, COQ6, SH3TC1, CAMK4, EPHA5, GGTLC2, KRT85, SLC30A3, CACNG1, SSTR1,
ALOX12B, IL1R2, CYP46A1, TGFB2, ASPHD1, COQ8B, LRTM1, ADAM11, CRYBB1, CRHR2, BTNL8, RAB5IF, RNASEH1, GRPEL1, PGK1, RPP40, NTNG1, SLC6A4, KIRREL1, ERVMER34-1, APRT, PCDH8, B3GALT1, LSP1, SERHL2,
MAP3K3, DSG1, HTR4, BAIAP2, APOL5, MCHR1, SIRPA, BRME1, GRM2, CPA4, HS3ST2, OR3A1, TTLL12, MAP2, SLC9A2, PPY2P, SEPTIN10, OR10J1, P2RX2, INSL5, CEBPA, MYCNOS, LYZL6, FDPS, IL18,
PLEC, LPIN1, ARL14, EXO1, SARDH, PHEX, PLA2G5, PMEPA1, VAV2, JPT1, SLC28A2, CPVL, BRINP3, WNT1, H4C7, C2orf72, DPEP2, MAP3K10, SEC14L2, LCT, LRP1B, UTRN, CRCP, ACE, ERC2,
ADSL, ATP1B2, F2RL1, LY6G6C, PGM5, NXPH4, ABCD1, MLN, UNG, PPP1R2C, KLHL4, POLR2D, COL17A1, GUSBP3, FKBP1A, ZNF207, ANGPT4, IGF2BP3, RSPH6A, ACSBG1, OSBPL2, KCNIP1, IL36R, GALR3, SPINT3,
PDE11A, EFR3A, TOM1L2, CCL1, AVPR2, POP1, SH2D3A, MAPKAPK3, FABP7, SLC6A7, TRIM14, DSC1, CCK, MAPT, IQSEC2, MEPE, IRX4, EPPK1, EDC3, ATP8B1, SMPD2, SLC12A5, THRB, H4C1, H1-3,
KRT76, INSL6, AGFG2, PRR34, ITPKA, IVD, NT5DC3, ARHGAP29, TAGLN2, SLC66A3, ZNF324, AHCY, KCNN1, SLC25A32, EFNB1, TDRD1, FASN, GABRA2, MYBPC1, KRT2, CRYBB2, SNCB, HCRTR1, PDZD2, LAMB4,
CRIP1, CLDN17, HMOX2, TACR2, BOP1, PLXNB3, CALML5, FOXRED2, TRABD, ACTN2, SLC26A3, MYH7, TRIM46, GUK1, GABRB2, GCAT, ADAMTS12, LHX2, SNHG20, EXT1, CCT8L2, NCS1, GGCT, SLURP1, SP110,
FAM215A, COX5A, WWC1, PPCS, HTR1A, CDH10, CENPBD2P, ADM2, MBTD1, FLNB, ACOT8, SGCE, EPHB4, AP1B1, GNB1L, EFNA3, FBXO24, CABP5, ARR3, PLPPR2, SIGLEC7, MPHOSPH6, NEK7, SEC14L4, BTNL2,
SLC4A8, PPP1R1A, TH, RAB11FIP5, MOBP, DOT1L, GRIA1, ADGRE1, HOXD13, ART3, DRG1, DDA1, ELOVL2, HESX1, PRELID3B, SCN2A, ATP5MC3, SRY

Decreased expression (196):
RBM6, CTCF, KAT5, POU2AF1, KBTBD4, AMT, CYTIP, FNBP4, COL15A1, BCL2, USP47, KIT, KMT5B, DHX8, DPF2, TXLNA, STAT5A, CXCL2, SELP, DYNC1LI2, RNLS, SERPINB4, MSRB2, MASP2, POU6F1,
RAB13, PAX8, PCK2, SAFB, TP53BP2, MSL2, COL16A1, ERCC5, GOLIM4, RBM10, HDAC6, GTF2E2, HMGN3, DDHD2, RMND5B, CHMP7, FANCG, ESR1, PLAA, CCL4, EGFL6, SERPINH1, LAX1, PIK3CB, FOSB,
PDE1A, SENP6, FTH1, WSB1, SPAG7, UFL1, MCF2L, UXT, ZHX2, CCL19, THOC1, ARHGAP1, NSD3, FBXW4, NUCB2, ERLIN2, BCL7B, ABCB6, ABCF1, DHRS3, PAOX, ADAMTS1, SF3B2, NISCH, TRIM13,
WDR13, MYCL, CCDC81, CPSF4, PHTF1, TRMT1L, PATZ1, HOXB2, SKIC2, TTC28, HSD17B3, GPR183, MMP8, ZNF148, AIM2, ADCY9, DNAH7, LIMA1, GP5, LETMD1, ZMYND10, P3H3, WDR6, EIF4G3, PSMD3,
DCAF1, H6PD, F11R, NID2, CD38, SRSF4, ST7, ZNF768, PRSS53, TNC, NUCKS1, TSC22D1, CCDC25, ANAPC5, DNAJC13, DNTTIP2, MAPK9, C14orf93, CXCL1, FBXL4, CEP162, DCPS, GNL1, ING3, FUZ,
NFAT5, KCTD7, TP53BP1, BTN3A1, RAB27A, SERPINB1, CXCL6, MTHFSD, RACGAP1, RTP4, VPS35L, RBM5, ATP2C1, FLOT1, MYLK, C2, ZNF175, NME5, APOL1, CD248, NASP, KEAP1, GYPE, CDC16, SMARCD1,
TFCP2, GOLGA3, CST7, TAF5, SERPINB3, IRF9, MRPL44, PTPN6, TSC1, FIBP, RBPMS, TMEM183A, SYF2, PIM2, ARHGEF5, DCUN1D1, SSRP1, ZCCHC8, FCHSD2, KAT7, MARK1, RABGGTA, NFKBIA, DDB2, DFFB,
SHANK2, TCEAL4, LEPROTL1, INTS9, ACKR3, CFB, CCR5, BDH2, TFE3, TINF2, FGF9, TNFAIP3, RBM23, SMC3, GUCY1A2, OSBP, NBAS, ANKRD13C-DT, GIMAP4, AMOTL2, SPA17
